Set: MASTL knockdown 96h A549
Species: Homo sapiens
Database: Enrichr library L1000 Kinase and GPCR Perturbations
Set type: genes differentially expressed after knockdown, knockout, mutation or overexpression of the named gene
Resource: https://clue.io/

Up-regulated or higher (300):
ACSBG2, ACTR6, ADAM30, ADCY9, ADGRG3, ADRA1B, ALDOC, ALOX12B, AMZ2, AP3S1, ARHGAP32, ARHGEF12, ARPC5L, ARPIN, ASH1L, ASIC1, ASIC2, ATP4A, ATP6V1B1, AVPR1A, B3GALT1, B3GALT5, B3GNT4, BABAM1, BLTP3B,
BOK, BOLA1, BTN2A3P, C3AR1, C3orf36, CARD14, CASP10, CASS4, CAV3, CBLC, CCDC40, CCKAR, CCNA1, CD300C, CDH7, CDK3, CDKN2A-AS1, CDX4, CELA3A, CFAP410, CHAT, CHRND, CLDN14, CMKLR2, CNNM2,
CNOT2, CNTRL, COL14A1, COL8A1, COQ4, CRACDL, CRCP, CREG1, CROCC, CRYBA1, CSF2, CST8, CTAG2, CTDSP2, CUL3, CYRIB, DBF4B, DENND2D, DHDDS, DHX58, DKFZP434C153, DNAAF1, DOP1A, EDA, EFCC1,
EFNB1, EIF4A2, ELOA2, EPB41L4A-DT, EPN1, EPO, ERAP2, ESRRA, F11, FAM204A, FAM90A1, FARP2, FBP2, FLJ11710, FLRT1, FLT4, FNTA, FOXK2, FSCN2, G6PC2, GABPA, GABRG3, GAPDHS, GATB, GCG,
GFOD1, GHRHR, GML, GNG13, GOLGA8G, GPER1, GPR137, GPR4, GPR45, GPR88, GRIK1, GRIK4, GSTA3, GUCA1A, H2AC15, HAPLN2, HCG9, HDLBP, HELLS, HERC2P3, HGH1, HNMT, HOXD11, HSF4, IBA57,
IFNW1, IGLV4-60, IKZF1, IL11RA, IL18R1, IL22RA1, IL7, INSRR, IPO8, ISL1, ITGA2B, JHY, KCND2, KIF17, KLK14, LAMA1, LAMB4, LAS1L, LINC00588, LINC02249, LOC100507164, LOC157562, LOC257152, LOC647070, LOXL1,
LRRTM2, MAGED2, MAGI2, MAML3, MAP2K5, MAPK4, MASP2, MC3R, MFSD11, MOGAT2, MRNIP, MROH9, MRPL41, MTMR10, MTMR8, MTNR1A, MYO7B, NAT8B, NAT9, NDUFB7, NELFE, NEU2, NEUROG3, NOS1, NPHP1,
NRXN1, NXF2, OCLM, OMP, OPRK1, OR1A2, OR7C2, ORC4, OSR2, PAIP2B, PARP11, PARVB, PCDHA6, PCDHGB5, PDIA6, PGK1, PID1, PIK3R3, PIN1, PLA2G2E, POM121L2, PPARA, PPARD, PPFIA3, PRSS50,
PSD3, PSMA1, PSMB10, PSMD5, PSORS1C1, PSPN, PTK6, PTPRH, PVT1, PYCARD, RAB15, RAB36, RALYL, RANBP1, RAP1A, RARB, RASAL2, RASGRP2, RBMXL2, RBPJL, REX1BD, RGSL1, RING1, RNF24, RPA4,
RPL13P5, RRP8, RYBP, SCO2, SCRT1, SDHD, SDS, SIM1, SLC14A2, SLC16A1, SLC19A4P, SLC30A4, SLC4A5, SLC5A7, SLC66A3, SLC7A9, SLPI, SMPDL3B, SPAM1, SPI1, SPOCK3, SPTBN5, SRGAP3, ST7L, SYF2,
SZT2, TACR1, TAF1, TBC1D17, TBX10, TBX19, TBX2, TBX4, TCEA2, TCFL5, TESPA1, TF, TIAM2, TMC7, TMEM53, TOX4, TP53AIP1, TPSG1, TRIM21, TRMT44, TRPM3, TRPV5, TSHB, TSPYL2, TTC21B,
TTC23, TUBB7P, UFD1, USP2, VPS50, VWA1, WHRN, WIF1, XIAP, XRCC1, YJU2B, ZBTB22, ZBTB39, ZFTRAF1, ZMAT5, ZNF232, ZNF263, ZNF3, ZNF480, ZNF493, ZNF665, ZNF668, ZNHIT6, ZPR1, ZSCAN32

Down-regulated or lower (300):
LRRC20 KLHL29 RAI1 ZNF324B CNP TRBC1 LOC100294145 SLC7A1 PSMC4 AKAP7 ALG12 USP27X PTPRS LOC100131510 TRPV4 TIA1 CEP112 MRPL42 UPP1 CHMP7 RPS12 SRRT RPL32 TUBGCP3 SCN4A
EEF1A1 CYLC1 RAB3D APEH PPM1G CLCN1 PTPN6 VPS33B KANSL2 MEX3C OR7E87P RNF8 AKAP4 PCDHB17P GSTT4 ARSD PRSS1 USP39 LDLRAP1 PYGO1 TMPO METTL5 VLDLR ACADS LRRC36
STX10 SCN5A RPL41 HIVEP3 SP3P SETD2 UMPS CALM2 TMEM248 POMGNT1 CCR1 TLE6 DPM2 COX6B1 VDAC3 COTL1 SYNJ2 GDF15 TNS2 PTPN12 PRELID3A RINT1 EXOSC2 PRPS1 CD44
PDYN NPC1L1 M6PR IDH1 TACC1 HAUS5 SUPT7L KPNA2 OPRPN CDC7 PTCD1 DCAF7 PTGDR EIF2B1 GGCX PAPOLG OPRL1 ADPRM CORO7 ATP13A1 CFB CDKAL1 IL19 CD58 IGHV5-78
SNAP91 PGK2 EML4 TCL6 ARHGAP35 PRKAG1 STMN3 IL36A PTPRG GPN3 LOC399904 SGF29 VWA7 KDM4D TIAM1 HTATIP2 RPS18 HNRNPD CCDC134 DDX39A BRF1 RIF1 DDOST RPL13A CLTA
ELMO2 PHAF1 OPA1 KLHL22 MRPL48 ASF1B BAZ1B RS1 PIGB DCAF1 CLCF1 TPST2 CABP2 IL17RC GTF3C2 TSR1 LILRA5 CRTAP PRR3 TIMCC CDKN2D PFKFB4 TSPAN2 GPD2 TRPC1
YBX1 PPP6R1 ZMYM4 RPL39 ZZEF1 CNIH3 PDE8A ZNF197 RPS4X KCNJ13 BRF2 PNMA2 CHRD ABCF2 DMP1 AOC2 AVL9 ATP6V1B2 FGF6 RPS13 SH3GL1 FCN2 LOC729799 MTPAP GLI1
ZNF613 PGGT1B ZC3H4 LINC00837 PPIEL GPR135 PDE11A ATP6V1D LIMCH1 PRDX1 HMGB1 LDHC DMAC2 MTMR4 OSBPL3 LRRFIP2 TPT1 EIF5 FUZ LIMD1 COX16 RRP7A AMOT IFNA6 SGCD
LMF1 DDX23 WDR74 MSH6 PSMB5 YY2 CNTNAP2 RPS23 TRIM3 DCAF4 TUBGCP2 JAK3 LTA4H STX12 ANKRD7 GRIN2C AKAP10 KCNH2 TPST1 PEMT CCL11 TIAL1 PAK2 SLC25A11 PSMA2
MLEC LEPR LIMK1 UBTF RPS10 MPRIP TRIT1 TASOR2 PMS2P1 POLR3K RPSA THAP11 UBA3 S100A6 RPL30 PRM1 ENTPD2 CYB561D2 KHDC1L RPL23A ANTXR1 PRP4K SNORA21 KRT33B ACR
CLDN11 PCDHA5 RPL12 POLR3F SART3 TOP3A RAB1A NAALADL1 SECTM1 HUNK POMT2 G6PD SS18L1 DDAH2 EML3 TBC1D13 SELP MEAF6 SIRPB1 TMEM109 KIF1C NKX3-1 LSM14A ADAM20 PPP1R2
PEAK1 FCHSD2 OR2W1 RALGAPB KCNK7 RAP2C DVL2 EZH2 MAGEB4 DHRS12 NSUN7 SLC27A5 CCT2 MASP1 ANKRD28 ATAD3A KPNA1 COL7A1 F2RL3 RAB11FIP5 RAF1 CRYGC SCNN1B TRPC7 COPS5
